CPC008 A375 6H-BRD-K00555438-10.0
Homo sapiens, Enrichr library LINCS L1000 Chem Pert

Set type: genes differentially expressed after treatment with a drug or compound
Resource: https://clue.io/

Up-regulated or higher (38):
- LARP1 (La ribonucleoprotein 1, translational regulator)
- FN1 (fibronectin 1)
- CD47 (CD47 molecule)
- HSPA13 (heat shock protein family A (Hsp70) member 13)
- CCNC (cyclin C)
- ALDOB (aldolase, fructose-bisphosphate B)
- ITM2B (integral membrane protein 2B)
- ABCA1 (ATP binding cassette subfamily A member 1)
- FZD2 (frizzled class receptor 2)
- KCNJ12 (potassium inwardly rectifying channel subfamily J member 12)
- IGHM (immunoglobulin heavy constant mu)
- NR0B1 (nuclear receptor subfamily 0 group B member 1)
- HSP90B1 (heat shock protein 90 beta family member 1)
- PTK2B (protein tyrosine kinase 2 beta)
- ATP6V0C (ATPase H+ transporting V0 subunit c)
- KIF18B (kinesin family member 18B)
- CD55 (CD55 molecule (Cromer blood group))
- CREM (cAMP responsive element modulator)
- BNC2 (basonuclin zinc finger protein 2)
- GRWD1 (glutamate rich WD repeat containing 1)
- EHD3 (EH domain containing 3)
- CMAS (cytidine monophosphate N-acetylneuraminic acid synthetase)
- PGRMC1 (progesterone receptor membrane component 1)
- CLN3 (CLN3 lysosomal/endosomal transmembrane protein, battenin)
- DICER1 (dicer 1, ribonuclease III)
- GLRX (glutaredoxin)
- AMZ2 (archaelysin family metallopeptidase 2)
- KCTD5 (potassium channel tetramerization domain containing 5)
- RASA3 (RAS p21 protein activator 3)
- AP1M2 (adaptor related protein complex 1 subunit mu 2)
- GNA15 (G protein subunit alpha 15)
- ASB4 (ankyrin repeat and SOCS box containing 4)
- KCND3 (potassium voltage-gated channel subfamily D member 3)
- TANK (TRAF family member associated NFKB activator)
- CETN2 (centrin 2)
- CHD3 (chromodomain helicase DNA binding protein 3)
- CHML (CHM like Rab escort protein)
- EPS15 (epidermal growth factor receptor pathway substrate 15)

Down-regulated or lower (25):
- ATAD2 (ATPase family AAA domain containing 2)
- BCAT2 (branched chain amino acid transaminase 2)
- ATP2B1 (ATPase plasma membrane Ca2+ transporting 1)
- FTSJ1 (FtsJ RNA 2'-O-methyltransferase 1)
- ARHGEF17 (Rho guanine nucleotide exchange factor 17)
- URI1 (URI1 prefoldin like chaperone)
- DR1 (down-regulator of transcription 1)
- IGFBP1 (insulin like growth factor binding protein 1)
- CALHM2 (calcium homeostasis modulator family member 2)
- GAPDH (glyceraldehyde-3-phosphate dehydrogenase)
- ALG12 (ALG12 alpha-1,6-mannosyltransferase)
- ALDH7A1 (aldehyde dehydrogenase 7 family member A1)
- NCK2 (NCK adaptor protein 2)
- DRAM1 (DNA damage regulated autophagy modulator 1)
- ASMT (acetylserotonin O-methyltransferase)
- APEH (acylaminoacyl-peptide hydrolase)
- ATP5PD (ATP synthase peripheral stalk subunit d)
- CAPN1 (calpain 1)
- APIP (APAF1 interacting protein)
- REX1BD (required for excision 1-B domain containing)
- IL22RA1 (interleukin 22 receptor subunit alpha 1)
- PIGF (phosphatidylinositol glycan anchor biosynthesis class F)
- VIPAS39 (VPS33B interacting protein, apical-basolateral polarity regulator, spe-39 homolog)
- NALF2 (NALCN channel auxiliary factor 2)
- ARHGAP25 (Rho GTPase activating protein 25)
